# CPC006 HEPG2 6H-fk506-22.2

Organism: Homo sapiens
Source: Enrichr library LINCS L1000 Chem Pert
Set type: genes differentially expressed after treatment with a drug or compound
Resource: https://clue.io/

Up-regulated or higher (58):
- CDH3 (cadherin 3)
- JUN (Jun proto-oncogene, AP-1 transcription factor subunit)
- CROCC (ciliary rootlet coiled-coil, rootletin)
- SLC5A6 (solute carrier family 5 member 6)
- AASS (aminoadipate-semialdehyde synthase)
- ERLIN1 (ER lipid raft associated 1)
- ADH5 (alcohol dehydrogenase 5 (class III), chi polypeptide)
- BCR (BCR activator of RhoGEF and GTPase)
- UTP25 (UTP25 small subunit processome component)
- CEP76 (centrosomal protein 76)
- CALU (calumenin)
- DNAH9 (dynein axonemal heavy chain 9)
- HBB (hemoglobin subunit beta)
- DBH (dopamine beta-hydroxylase)
- COCH (cochlin)
- CHMP1B (charged multivesicular body protein 1B)
- RBM15B (RNA binding motif protein 15B)
- KRT12 (keratin 12)
- DYNC2LI1 (dynein cytoplasmic 2 light intermediate chain 1)
- ZRSR2 (zinc finger CCCH-type, RNA binding motif and serine/arginine rich 2)
- CBLL1 (Cbl proto-oncogene like 1)
- KRT13 (keratin 13)
- C5 (complement C5)
- ASRGL1 (asparaginase and isoaspartyl peptidase 1)
- ADAMTS7 (ADAM metallopeptidase with thrombospondin type 1 motif 7)
- GYG2 (glycogenin 2)
- KCNF1 (potassium voltage-gated channel modifier subfamily F member 1)
- CDHR1 (cadherin related family member 1)
- HNRNPA3 (heterogeneous nuclear ribonucleoprotein A3)
- NPM1 (nucleophosmin 1)
- DHX38 (DEAH-box helicase 38)
- ZNHIT2 (zinc finger HIT-type containing 2)
- SLC25A13 (solute carrier family 25 member 13)
- B9D2 (B9 domain containing 2)
- DSP (desmoplakin)
- GFRA3 (GDNF family receptor alpha 3)
- HSD17B11 (hydroxysteroid 17-beta dehydrogenase 11)
- CPT1A (carnitine palmitoyltransferase 1A)
- CARMIL1 (capping protein regulator and myosin 1 linker 1)
- ATP6V1D (ATPase H+ transporting V1 subunit D)
- NPY (neuropeptide Y)
- CDC40 (cell division cycle 40)
- MAIP1 (matrix AAA peptidase interacting protein 1)
- CHD3 (chromodomain helicase DNA binding protein 3)
- ARAP2 (ArfGAP with RhoGAP domain, ankyrin repeat and PH domain 2)
- PRAF2 (PRA1 domain family member 2)
- CCL25 (C-C motif chemokine ligand 25)
- AOC2 (amine oxidase copper containing 2)
- TANK (TRAF family member associated NFKB activator)
- ATF4 (activating transcription factor 4)
- INHBE (inhibin subunit beta E)
- ALG12 (ALG12 alpha-1,6-mannosyltransferase)
- ANP32A (acidic nuclear phosphoprotein 32 family member A)
- KIF5C (kinesin family member 5C)
- ZNF783 (zinc finger protein 783)
- NRG1 (neuregulin 1)
- CEACAM1 (CEA cell adhesion molecule 1)
- SYNGR3 (synaptogyrin 3)

Down-regulated or lower (19):
ALDH9A1, ALDOA, ATP6V1F, ATP8B4, BCL6, CA12, CAPRIN2, CASP1, CDC14B, CLEC1B, COPZ1, DDB2, DPYD, GINS2, KBTBD2, L1CAM, LHX1, OR10J1, P2RY13
